CRCGN009_HEPG2_24H:H09
Homo sapiens, Harmonizome dataset Carcinogenome Chemical Perturbation Carcinogenicity Signatures

diphenhydramine 10.05 um perturbation at 24 h in HEPG2 (Carcinogenome)

Set type: small molecule perturbation
Association: gene-small molecule perturbation associations by differential expression of gene following small molecule perturbation
Measurement: gene expression by L1000 assay

Increased expression (21):
ABCC5, CGRRF1, CARMIL1, IKBKE, RRS1, GPATCH8, GPER1, SLC27A3, ADRB2, E2F2, CEP57, DCUN1D4, NR1H2, TIMM22, H2BC12, P4HTM, MKS1, ZKSCAN3, ABHD6, STIMATE, SLC25A14

Decreased expression (23):
- GOLT1B (golgi transport 1B)
- STUB1 (STIP1 homology and U-box containing protein 1)
- TRAP1 (TNF receptor associated protein 1)
- ITFG1 (integrin alpha FG-GAP repeat containing 1)
- DUSP11 (dual specificity phosphatase 11)
- TUBB6 (tubulin beta 6 class V)
- PCNA (proliferating cell nuclear antigen)
- DNTTIP2 (deoxynucleotidyltransferase terminal interacting protein 2)
- FHL2 (four and a half LIM domains 2)
- DNM1L (dynamin 1L)
- LDHD (lactate dehydrogenase D)
- ZNF586 (zinc finger protein 586)
- NSDHL (NAD(P) dependent 3-beta-hydroxysteroid dehydrogenase NSDHL)
- PEG10 (paternally expressed 10)
- CNDP2 (carnosine dipeptidase 2)
- MED21 (mediator complex subunit 21)
- ISOC1 (isochorismatase domain containing 1)
- ACAA1 (acetyl-CoA acyltransferase 1)
- RNF167 (ring finger protein 167)
- RECQL (RecQ like helicase)
- ITGAE (integrin subunit alpha E)
- TXNDC9 (thioredoxin domain containing 9)
- CRYAB (crystallin alpha B)
